Organism: Rattus norvegicus
Source: Enrichr library DrugMatrix
Set type: genes differentially expressed in rat or human cells and tissues after a compound
Resource: https://ntp.niehs.nih.gov/drugmatrix/

Up-regulated or higher (329):
Abcb10, Abtb1, Acsl4, Afg3l2, Auh, Ahcy, Akap17a, Akr1a1, Akt1, Alas2, Ankrd13c, Anp32e, Anxa1, Ap1s2, Ap2m1, Arap1, Arhgap11a, Arhgap4, Arhgap45, Arhgdib, Arhgef3, Arl2bp, Arrb2, Atg12, Atp2b1,
Atp5f1a, Atp5f1c, Atp5mc3, Atp6ap2, Atp6v1a, B3GNT1, Bnip3l, Bpgm, Brox, Btf3, C17h6orf62-ps1, C1qbp, Calm2, Cavin2, Cblb, Cbln2, Ccdc47, Ccl6, Ccni, Cd2bp2, Cd37, Cd53, Cd63, Cd74, Cdc50a,
Cdca4, Cdh1, Cdk1, Cdkn2c, Cdv3l1, Ceacam1, Cenpt, Cfl1, Cggbp1, Chchd3, Clns1a, Cltc, Cnot9, Cnp, Cnppd1, Commd8, Copb2, Cops4, Cox5a, Cr1l, Ctbp1, Ctla2a, Cul3, Cxcl12, Dek,
Derl1, Diaph1, Dnajc9, Dnmt1, Dnpep, Dstn, Dync1i2, Eef1b2, Ehd1, Eif5, Eif5b-ps1, Emc10, F5, Fads1, Fam117a, Fam120a, Fancd2, Fbxo9, Fbxw5, Fem1b, Fen1, Fermt3, Fgl2, Fhl1, Fkbp5,
Flna, Fth1, Furin, Gabpb1, Gars1, Gbe1, Glul, Gmfg, Gnb1, Gpsm3, Gusb, H2ax, Haus4, Hck, HIAT1, Hipk1, Hmgb2, Hmgn1, Hnrnpk, Hnrnpm, Hopx, Hp1bp3, Hspa5, Hspe1, Iars1,
Ifngr1, Igfbp5, Il16, Ilk, Immt, Incenp, Ints14, Ip6k1, Itm2c, Itpa, Kel, Pnp, Kmt5a, Kti12, L3mbtl2, Lamp1, Lcn2, Ldha, Ldhal1, Lig1, Lig4, LOC100912041, LOC120101643, LOC685548, Lsm14a,
Ltap1, Lyl1, Lypla2, Macroh2a1, Marchf6, Memo1, Mgst1, Mier1, Minpp1, Mki67, Mknk1, Mrfap1, Mrpl28, Msl2, Mta2, Mthfd2, Myh9, Ncapd2, Ndel1, Ndufa3, Ndufa5, Nedd4l, Nfe2, Cbfb, Nme2,
Nomo1, Nop53, Notch2, Nploc4, Npm1, Npy, Nsun2, Nup107, Nup210, Osbpl9, Ostf1, Pacc1, Pan3, Pcbp1, Pdlim1, Pgam1, Pgk1, Phb2, Pik3cd, Pitpnb, Plac8, Pmpca, Pnpla2, Polr2g, Pon2,
Ppp1cb, Prc1, Prdx2, Prg2, Prr13, Psma5, Psma6, Psmc1, Ptpn11, Pttg1ip, Rab24, Rab6a, Rack1, Ranbp9, Rassf5, Rbbp7, Rbm10, Rbm39, Rbm8a, Rbpms2, Rere, RGD1561181, Rhog, Rnf10, Rnps1,
Rpia, Rpl10, Rpl10a, Rpl12, Rpl23, Rpl32, Rps10, Rps11, Rps15, Rps19, Rps20, Rps3a, Rps6, Rps8, Rpsa, Rrm1, Rsad2, Rsl1d1, S100a4, Sdcbp, Selenof, Serbp1, Sf3b2, Sf3b3, Sh3bgrl3,
Sirt7, Skap2, Slc40a1, Smap2, Smpd1, Snrpel1, Snw1, Snx3, Snx5, Sod1, Son, Sparc, Spcs3, Sptbn1, Srgn, Ssr2, Stk10, Stk38, Stmn1, Strip1, Stt3b, Sub1, Sypl1, Syvn1, Tagln2,
Tbce, Tcp1, Tfrc, Tln1, Tmed2, Tmed7, Tmed9, Tmem14c, Tmem167b, Tmem50a, Tnc, Tollip, Tomm22, Topbp1, Tpm2, Tprg1l, Tpt1, Triobp, Tspan3, Ttn, Ttyh3, Tuba1b, Tubb4b, Tubb5, Txn1,
Txnip, Tyrobp, Uba2, Ube2b, Ube2j2, Ubl3, Uhrf2, Unc93b1, Uqcrc2, Urod, Use1, Uso1, Usp33, Vdac2, Vdac3, Vim, Vwf, Wbp2, Wdr1, Wdr13, Wipf1, Xpo1, Xpo7, Ybx3, Ypel4,
Ywhah, Zc3h15-ps3, Zfand6, Zfp36l2

Down-regulated or lower (271):
Aanat, Abcb6, Abhd14b, Abhd8, Abtb2, Acta2, Acyp1, Adam10, Adora1, Adora3, Adra1b, Adra1d, Adra2b, Akap4, Alox15, Alpk3, Apoa1, Apoa2, Apobec1, Araf, ARD1, Arf5, Arhgap8, Arid2, Arl4a,
Asic3, Asns, Tat, Atp1a3, Atp1b3, Atp7b, Baat, Bach1, Banf1, Brd2, Bsg, Cabp7, Capn15, Capn9, Cbx5, Ccdc174, Ccng1, Ccr5, Cd320, Cd36, Chrna1, Chst10, Cish, Clcn1, Clybl,
Cmtm7, Creg1, Crmp1, Cxhxorf38, Cyb5a, Cyp1a1, Cyp1b1, Cyp2c22, Dao, Dapk1, Ddx1, Ddx27, Deaf1, Dhrs1, Dohh, Dpf1, Dusp14, Dusp2, Dynll1, Efnb3, Eif4a1, Emc6, Exoc3l4, Exosc2, Faap24,
Farsb, Fkbp1a, Folr1, Foxa3, Foxm1, Fzd5, Gatad2b, Gda, Gfra3, Ghdc, Gldc, Glod5, Gna15, Gorasp1, Gpha2, Gphn, Grik5, Grm7, Gsta2, Gypc, Haao, Hal, Hand1, Hcfc1r1, Hemgn,
Hgs, Hipk3, Hmga2, Hpn, Hrk, Hspa8, Ibsp, Id3, Idh3g, Il2rb, Inhbe, Inpp5f, Isca1, Isca2, Isg20l1, Isyna1, Jun, Katnbl1, Kcna2, Kcnj5, Khk, Kmt2b, Lage3, Lamtor1, Leng9,
Limd2, LOC366772, Lrba, Lsp1, Ltb4r, Ly6g6c, Lyz2, Mag, Map2k5, Mbd3, Mcpt1, Mecp2, Med1, Mgat1, Mgat3, Micu2, Mmgt2, Mob2, Mov10, Mpp1, Mrps5, Muc17, Musk, Mxd3, Myo9a,
Ncoa3, Neu2, Nfkb1, Nipsnap1, Nlgn2, Nop10, Nptxr, Nr0b1, Nrbp1, Numb, Odc1, Or7a38e, Orm1, Otud3, P2rx2, P2rx7, Pabir1, Padi3, Papss1, Pcmtd2, Pcna, Pcsk7, Pcyt1a, Pecr, Pfkl,
Phospho1, Pip5k1c, Pitpnm1, Pkd2, Pklr, Plat, Pld2, Polr2i, Pom121, Popdc2, Ppm1f, Ppp1ca, Ppp4r3a, Prelid1, Prf1, Prph, Prpsap2, Prr14, Psmb10, Psmd13, Psmd3, Psme1, Pth2r, Ptpn7, Ptprn2,
Pts, Pycard, Rab43, Rabl6, Rai14, Rapsn, Rdh5, Rgr, Rhoc, Rpl29, Rpl35a, Rpl39, Rpl6, Rrp7a, S100a9, S100b, Sars1, Scn4a, Sdf2l1, Serpina3m, Serpini2, Sert1, Setd1a, Sfr1, Shmt2,
Slc14a1, Slc14a2, Slc25a21, Slc4a1, Slc6a11, Slc6a18, Slc7a7, Slk, Slpi, Smad5, Smco4, Sms, Spc24, Spon2, Src, Srrm2, Stmp1, Stx1b, Suox, Syk, Tacr1, Tarbp2, Thpol1, Tmcc2, Tmem86a,
Tnf, Tnfsf12, Tp53, Tpsb2, Trak2, Ubl4a, Ubqln4, Ucp2, Urah, Usp2, Usp7, Vamp2, Vapb, Vipr1, Vom2r40, Vps29, Vps51, Ypel3, Ywhag, Zfp787, Zranb3

Set: Streptomycin-120 mg/kg in Saline-Rat-Bone marrow-5d
